SIK1 knockdown 96h A549
Homo sapiens, Enrichr library L1000 Kinase and GPCR Perturbations

Set type: genes differentially expressed after knockdown, knockout, mutation or overexpression of the named gene
Resource: https://clue.io/

Up-regulated or higher (300):
IQSEC3, SLC26A1, NPC1, RAB40A, C2CD3, GH2, SLC7A5, IGSF9B, HPS1, MYO7B, ACHE, BFSP2, MAPK8IP2, CELF3, DNAJC4, BTK, LCT, TNFSF11, FAM66D, FAM182B, PLAAT2, CD1A, DNAAF8, ZBTB7A, OR3A3,
MADD, MGAT3, TCF25, ZC4H2, AKAP13, CSNK1E, TNFRSF25, ASIC1, KCNA10, PCNX2, REEP2, FSHB, GNAT1, RPL13, CUL9, GTF2F1, SAFB, URB1, ZFTRAF1, S1PR5, SLC7A4, ICOSLG, JTB, ACAD10, LOC100130741,
SP3P, CC2D1A, CD28, FOXO4, NPPC, LOC100130354, HNRNPM, HCG9, WHRN, CELF1, DGCR8, KIDINS220, PHKG2, CEP104, MAGEB3, RHCE, NEUROG3, RNASEH1, MYF5, HTR1D, NKX2-5, ADGRB2, ORAI2, NCR1, AANAT,
FRMD4B, MAPK8IP3, TAOK2, ESR1, QPCTL, GPR32, MATN4, BCL2, ZNF446, NKX3-2, SPDEF, FOXP3, CD1E, DTNB, PRDM13, ANK1, BOK, PODXL2, GGA1, PRSS53, LOC399904, REM1, BSDC1, DTX3, HYDIN,
GPT, GABARAPL3, AGAP2, OTOF, CHD4, LZTR1, ARSD, JPH2, CACNA1C, DRD4, MIF, CD5L, GPR173, DRD3, KPTN, UBA6, LMF1, MAPKBP1, KRTAP1-3, MZF1, AP3D1, RIMS2, BTN2A2, GPR135, VWA8,
MYL7, ATP4A, KMT2A, SUGP2, GOLGB1, IDUA, PPARD, GRIK1, FASLG, DPP6, CADM4, ZNF3, VWA7, GSK3B, GOLGA3, SLC18A3, SMPD3, ZZEF1, GTPBP1, ZNF629, VPS11, ZFAND3, OR1E1, GDF11, LRCH1,
TNRC6B, OR2J2, CAPN10, CACNA1G, TRPV5, MGAT5, SARDH, RAPSN, CSF2, LY6G6E, SLC12A4, MAPK11, TMPRSS5, MRC2, HERC2, MAPK4, TGFBRAP1, DMPK, SLC49A3, SFI1, SIGLEC8, CHST8, CLSTN3, CFAP46, SFSWAP,
KCNH4, ATRX, PYGO1, ASIC4, TAP2, TMCC1, GYPE, ARL2BP, LIM2, VENTXP1, CFAP410, TRBC2, ESS2, PDE6B, AMPD2, APOL2, B9D2, SLC2A4, PLCB2, CAPN6, CCT8L2, TTLL5, FAM204A, ILF3, PFKL,
KCNQ4, UTP3, VPS13B, WRNIP1, LOC729164, PPP2R5B, COLQ, MKRN3, GABRA6, VIPR2, C5AR2, CCDC40, SLC25A42, CDK10, CHIA, LPAL2, INTS11, ZIC4, ZNF205-AS1, YIPF3, SNTG2, ETV7, GPR31, NR5A1, NADSYN1,
RGS12, RORB, ALPI, FAM182A, HOXB1, KSR1, FBXO46, ELK4, KATNIP, TGOLN2, SIK2, SLC12A9, AGTR2, COL4A3, HLCS, LOC440792, SOX4, AMN, ADRA1A, AXIN1, ARHGEF12, GPR162, CUX1, LPP, FOXO3,
SOX1, CABP5, MED13L, MRM1, ZXDB, EDEM1, PDPK1, LRRN2, LATS1, MMP26, VRK3, ANKMY1, PRKCQ, FICD, MAGEB4, CARS1, AMELX, ASIC2, PLCH2, SLC66A3, RRBP1, RPLP2, RANBP10, TAS2R7, TRPM3,
JAK3, TMEM156, ITPR2, APC2, FOXC2, MEGF8, GRIK5, B3GALT5, ERICH1, HS3ST3B1, CTIF, ABCC10, HNRNPUL2, SLC6A20, CHD9, SEC31B, LCAT, ELAVL3, DCAKD, RXFP3, LOC100294145, XRCC1, SH3BP2, CHRNA4, DDR1-DT

Down-regulated or lower (300):
ABCA11P, ABCD1, ACAP2, ACOT9, ACTR5, ADAM5, ADRB1, AKAP5, AKAP6, ALKBH1, ANGPT4, AOC2, APAF1, ARHGAP1, ARHGEF11, ARNT, ASMT, ATG10, ATXN3, ATXN7L1, AURKA, BMP8B, BRAF, BRCA1, BRDT,
BTBD7, C10orf88, C1orf159, CA5BP1, CACNG3, CAMK2A, CAMK4, CASR, CBX2, CCHCR1, CDC14A, CDC6, CDKL2, CDKL3, CDKL5, CLASP2, CLTA, CNKSR2, CNTLN, COQ7, COX10, CRHR2, CSE1L, CSNK1G1, CTNNA3,
CYLC1, CYREN, DARS2, DCAF4, DCTN5, DDX28, DEDD, DHX34, DHX35, DIO3, DLGAP2, DRG2, EDC3, EEF1A1, EGR4, EIF2B3, ELMO2, ENOX2, EXOG, EXOSC2, EXOSC7, FAF2, FKBP1A, FSHR, FSTL4,
GABRB2, GAD2, GGA2, GJA8, GJA9, GJD2, GLMN, GLYR1, GNAI3, GPD2, GPR75, GRIP2, GRK2, GTF2A1, GUCY1A2, H2AP, H2AX, HABP4, HERC4, HES2, HIRIP3, HOXC11, HPCAL4, HS2ST1, HSPA1L,
HTR1A, IARS2, ICAM5, IFNA17, IFNA21, IGHG1, INSL6, IRGC, KALRN, KCNA2, KCNB2, KCNQ3, KDM4D, KHDRBS2, KIF25-AS1, KIF2C, KLHL12, KNOP1, KRT8, LENEP, LILRA5, LINC00474, LLGL1, LMTK2, LOC100507164,
LOC51145, LOC730227, LPAR3, LRRC40, LYRM9, MAN1A2, MAPK14, MAS1, MAT2A, MATR3, MBTPS2, MDC1, MEPE, MFAP3, MIP, MRPS18C, MTHFR, MTMR8, MTNAP1, MTNR1A, MYNN, NCBP1, NCKAP1, NCKIPSD, NDUFAF7,
NEMP1, NEUROD4, NFRKB, NFX1, NFYC, NOL6, NR6A1, NRL, NUP88, OAZ3, OCLM, OCRL, OPRM1, OR1D2, OR1G1, OR7A5, OSER1, OTUD7B, PACC1, PALB2, PAX9, PCYT1A, PDS5A, PELP1, PFN1,
PHEX, PHF8, PHTF2, PIGO, PIK3C3, PKD2L1, PKNOX1, PLA2G2E, PLAA, PLK4, POLR3F, PPP1R2C, PPP4R4, PRAMEF10, PRAMEF11, PRKN, PRPH2, PRR34, PRUNE1, PSMC3IP, PTPN21, PYCR3, QRICH1, RARG, RASSF8,
RBBP9, RBM12, RECQL5, RIF1, RMI1, RMND5B, RNF170, RPL23A, RPL27, RPL30, RPL32, RPL37, RPL41, RPL7, RPL7A, RPL9, RPS10, RPS18, RPS20, RPS24, RPS27, RPS27A, RPS3A, RPSA, RTF2,
S100A13, SCAND2P, SCN7A, SCN8A, SDHB, SEC22A, SIGLEC5, SIRT4, SIRT6, SLC24A1, SLC35H1, SLITRK2, SMC4, SNAPC3, SNRPC, SPAG7, SPATA31C2, SRR, ST7L, ST8SIA2, ST8SIA3, STK4, SUPT6H, SURF2, SZRD1,
TAAR3P, TAF6L, TBX5, TBX6, TCP11, TDRD1, TEC, TEDC2, TEX13A, TEX15, TEX41, TFDP3, THAP9, THNSL1, TNK1, TNNI3K, TNR, TOP3A, TOR1A, TRAIP, TRMT13, TSPY1, TUB, U2AF2, UCP3,
USP29, USP46, UTF1, VAPB, WDR62, WNT1, WNT8B, XPO4, XYLB, ZBTB5, ZC3H14, ZCCHC4, ZFP64, ZFY, ZKSCAN3, ZMYM4, ZNF200, ZNF335, ZNF35, ZNF467, ZNF518A, ZNF7, ZNF76, ZNF79, ZSWIM1
